# BRD-U61997977_WZ-4-145_A375_24_h_3.33_um

Organism: Homo sapiens
Source: Harmonizome dataset LINCS L1000 CMAP Signatures of Differentially Expressed Genes for Small Molecules
Set type: small molecule perturbation
Association: gene-small molecule associations by differential expression of gene following small molecule perturbation
Measurement: gene expression by L1000 assay

Increased expression (106):
- CYFIP2 (cytoplasmic FMR1 interacting protein 2)
- DDX17 (DEAD-box helicase 17)
- TP53 (tumor protein p53)
- PLCB3 (phospholipase C beta 3)
- CDKN1C (cyclin dependent kinase inhibitor 1C)
- MSMO1 (methylsterol monooxygenase 1)
- PHLDA1 (pleckstrin homology like domain family A member 1)
- NRIP1 (nuclear receptor interacting protein 1)
- NRCAM (neuronal cell adhesion molecule)
- GADD45A (growth arrest and DNA damage inducible alpha)
- GAS6 (growth arrest specific 6)
- SPINK2 (serine peptidase inhibitor Kazal type 2)
- TBX2 (T-box transcription factor 2)
- PHYH (phytanoyl-CoA 2-hydroxylase)
- CEMIP (cell migration inducing hyaluronidase 1)
- TPP1 (tripeptidyl peptidase 1)
- GPR137B (G protein-coupled receptor 137B)
- ATF3 (activating transcription factor 3)
- DAB2 (DAB adaptor protein 2)
- DHCR7 (7-dehydrocholesterol reductase)
- DUSP5 (dual specificity phosphatase 5)
- KIF5C (kinesin family member 5C)
- MEIS1 (Meis homeobox 1)
- EGR1 (early growth response 1)
- NPC1 (NPC intracellular cholesterol transporter 1)
- BEX3 (brain expressed X-linked 3)
- S100A11 (S100 calcium binding protein A11)
- SGK1 (serum/glucocorticoid regulated kinase 1)
- GRB7 (growth factor receptor bound protein 7)
- PEG3 (paternally expressed 3)
- CCN3 (cellular communication network factor 3)
- PRUNE2 (prune homolog 2 with BCH domain)
- DHCR24 (24-dehydrocholesterol reductase)
- CDKN1A (cyclin dependent kinase inhibitor 1A)
- WFDC1 (WAP four-disulfide core domain 1)
- EFNA1 (ephrin A1)
- LXN (latexin)
- SLC7A7 (solute carrier family 7 member 7)
- DDB2 (damage specific DNA binding protein 2)
- RRAGC (Ras related GTP binding C)
- ORAI3 (ORAI calcium release-activated calcium modulator 3)
- DYRK3 (dual specificity tyrosine phosphorylation regulated kinase 3)
- NEAT1 (nuclear paraspeckle assembly transcript 1)
- ERG28 (ergosterol biosynthesis 28 homolog)
- MTSS1 (MTSS I-BAR domain containing 1)
- FDPS (farnesyl diphosphate synthase)
- SLC16A6 (solute carrier family 16 member 6)
- RUBCNL (rubicon like autophagy enhancer)
- PHLDA2 (pleckstrin homology like domain family A member 2)
- IDH1 (isocitrate dehydrogenase (NADP(+)) 1)
- RAB29 (RAB29, member RAS oncogene family)
- DEFA5 (defensin alpha 5)
- HMGCR (3-hydroxy-3-methylglutaryl-CoA reductase)
- MVP (major vault protein)
- HSD17B7 (hydroxysteroid 17-beta dehydrogenase 7)
- SLC67A1 (solute carrier family 67 member 1)
- GSE1 (Gse1 coiled-coil protein)
- CRABP2 (cellular retinoic acid binding protein 2)
- SQSTM1 (sequestosome 1)
- LPIN1 (lipin 1)
- CES2 (carboxylesterase 2)
- RTN2 (reticulon 2)
- LDLR (low density lipoprotein receptor)
- IGF1R (insulin like growth factor 1 receptor)
- MTMR11 (myotubularin related protein 11)
- RRAGD (Ras related GTP binding D)
- HMGCS1 (3-hydroxy-3-methylglutaryl-CoA synthase 1)
- MAB21L1 (mab-21 like 1)
- RIOK3 (RIO kinase 3)
- RNMT (RNA guanine-7 methyltransferase)
- GLS (glutaminase)
- RPS27L (ribosomal protein S27 like)
- ALDOC (aldolase, fructose-bisphosphate C)
- TNFRSF10B (TNF receptor superfamily member 10b)
- PLCB4 (phospholipase C beta 4)
- KDM5B (lysine demethylase 5B)
- PEX11A (peroxisomal biogenesis factor 11 alpha)
- BEX4 (brain expressed X-linked 4)
- PPFIBP2 (PPFIB scaffold protein 2)
- BHLHE40 (basic helix-loop-helix family member e40)
- NR4A3 (nuclear receptor subfamily 4 group A member 3)
- CAMK2N1 (calcium/calmodulin dependent protein kinase II inhibitor 1)
- GDF15 (growth differentiation factor 15)
- GNPDA1 (glucosamine-6-phosphate deaminase 1)
- MAF (MAF bZIP transcription factor)
- SERINC3 (serine incorporator 3)
- TGIF1 (TGFB induced factor homeobox 1)
- TFAP2B (transcription factor AP-2 beta)
- EEF1A2 (eukaryotic translation elongation factor 1 alpha 2)
- SLC25A4 (solute carrier family 25 member 4)
- HMOX1 (heme oxygenase 1)
- SQLE (squalene epoxidase)
- CYP51A1 (cytochrome P450 family 51 subfamily A member 1)
- CD55 (CD55 molecule (Cromer blood group))
- NUPR1 (nuclear protein 1, transcriptional regulator)
- OSR2 (odd-skipped related transciption factor 2)
- 1060P11.3
- FABP1 (fatty acid binding protein 1)
- IER5 (immediate early response 5)
- INSIG1 (insulin induced gene 1)
- SCD (stearoyl-CoA desaturase)
- GRN (granulin precursor)
- AKAP13 (A-kinase anchoring protein 13)
- FDFT1 (farnesyl-diphosphate farnesyltransferase 1)
- IDI1 (isopentenyl-diphosphate delta isomerase 1)
- C14orf132 (chromosome 14 open reading frame 132)

Decreased expression (105):
ADD3, ANOS1, ANP32E, APOBEC3B, ASF1B, ASPM, AURKA, AURKB, BIRC5, BMAL2, BUB1, CCNA2, CCNF, CD24, CDC25A, CDC6, CDK1, CENPA, CENPF, CEP55, COL3A1, COL5A2, COL6A2, CSTA, CYP1B1,
DBF4, DHFR, DLGAP5, DNAJC9, DPT, DSCC1, DTL, ECT2, ENPP2, FBXO5, FEN1, FOXM1, GINS1, GINS2, GINS3, GTSE1, H2AZ2, HAL, HBB, HMGB1, ID1, IGFBP3, IL1R2, KCTD12, KIF11,
KIF14, KIF15, KIF18B, KIF20A, KIF4A, KRT13, LBR, LMNB1, LMNB2, LPAR1, LTF, MAD2L1, MCM10, MCM3, MCM7, MCUR1, MKI67, MMP12, MYBL2, NCAPG, NDC80, NEIL3, NR3C1, NSD2, NTS,
NUSAP1, POLE2, PSIP1, RAD51AP1, RRM2, S100A8, SEPHS1, SHCBP1, SLPI, SMARCA2, SMC2, SMC4, SPARCL1, SPC25, SRGN, SSRP1, SUV39H1, TACC3, TACSTD2, TCF3, TCF4, TGFBR2, TIMELESS, TMPO, TOP2A,
TPX2, TUBB, UBE2C, VOPP1, YKT6
